GSE235066 7 V 6 CISPLATIN HUMAN
Homo sapiens, Enrichr library RummaGEO DrugPerturbations 2025

Study: GSE235066
Set type: genes differentially expressed after treatment with a drug or compound
Resource: https://rummageo.com/

Up-regulated or higher (121):
- ABCB8 (ATP binding cassette subfamily B member 8)
- ABTB1 (ankyrin repeat and BTB domain containing 1)
- ADM (adrenomedullin)
- ADORA2A (adenosine A2a receptor)
- AMH (anti-Mullerian hormone)
- AMOTL2 (angiomotin like 2)
- ANAPC11 (anaphase promoting complex subunit 11)
- ANKRD13D (ankyrin repeat domain 13D)
- APOBEC3F (apolipoprotein B mRNA editing enzyme catalytic subunit 3F)
- ARHGEF10L (Rho guanine nucleotide exchange factor 10 like)
- ARRDC1 (arrestin domain containing 1)
- ATAD3B (ATPase family AAA domain containing 3B)
- BAIAP3 (BAI1 associated protein 3)
- BBLN (bublin coiled coil protein)
- BCL7C (BAF chromatin remodeling complex subunit BCL7C)
- BTBD2 (BTB domain containing 2)
- C19orf33 (chromosome 19 open reading frame 33)
- C1QL1 (complement C1q like 1)
- CAPN10 (calpain 10)
- CBARP (CACN subunit beta associated regulatory protein)
- CD82 (CD82 molecule)
- CEBPB (CCAAT enhancer binding protein beta)
- CHADL (chondroadherin like)
- CLDN4 (claudin 4)
- COL1A1 (collagen type I alpha 1 chain)
- COX14 (cytochrome c oxidase assembly factor COX14)
- COX5B (cytochrome c oxidase subunit 5B)
- CROCC (ciliary rootlet coiled-coil, rootletin)
- CSF1 (colony stimulating factor 1)
- CSF2 (colony stimulating factor 2)
- CSF3 (colony stimulating factor 3)
- CSPG4 (chondroitin sulfate proteoglycan 4)
- CST3 (cystatin C)
- CYBA (cytochrome b-245 alpha chain)
- CYSRT1 (cysteine rich tail 1)
- DOT1L (DOT1 like histone lysine methyltransferase)
- DTX2 (deltex E3 ubiquitin ligase 2)
- EGFL7 (EGF like domain multiple 7)
- EPN1 (epsin 1)
- EPS8L2 (EPS8 signaling adaptor L2)
- EVA1B (eva-1 homolog B)
- GALK1 (galactokinase 1)
- GCDH (glutaryl-CoA dehydrogenase)
- GPNMB (glycoprotein nmb)
- GSTT2B (glutathione S-transferase theta 2B)
- H1-5 (H1.5 linker histone, cluster member)
- H2AC14 (H2A clustered histone 14)
- H4C15 (H4 clustered histone 15)
- HAUS5 (HAUS augmin like complex subunit 5)
- HEPHL1 (hephaestin like 1)
- HS6ST1 (heparan sulfate 6-O-sulfotransferase 1)
- HSPB1 (heat shock protein family B (small) member 1)
- ID3 (inhibitor of DNA binding 3)
- IER5 (immediate early response 5)
- IGSF8 (immunoglobulin superfamily member 8)
- IGSF9 (immunoglobulin superfamily member 9)
- IKBKG (inhibitor of nuclear factor kappa B kinase regulatory subunit gamma)
- JPH2 (junctophilin 2)
- JUN (Jun proto-oncogene, AP-1 transcription factor subunit)
- KDM4B (lysine demethylase 4B)
- KLHL17 (kelch like family member 17)
- LAMA5 (laminin subunit alpha 5)
- LRRTM4 (leucine rich repeat transmembrane neuronal 4)
- LZTR1 (leucine zipper like post translational regulator 1)
- MAU2 (MAU2 sister chromatid cohesion factor)
- MELTF (melanotransferrin)
- MESP1 (mesoderm posterior bHLH transcription factor 1)
- MIDN (midnolin)
- MKNK2 (MAPK interacting serine/threonine kinase 2)
- MPST (mercaptopyruvate sulfurtransferase)
- MROH1 (maestro heat like repeat family member 1)
- NCKAP5L (NCK associated protein 5 like)
- NFKBIZ (NFKB inhibitor zeta)
- NUMBL (NUMB like endocytic adaptor protein)
- OVCA2 (OVCA2 serine hydrolase domain containing)
- PARP10 (poly(ADP-ribose) polymerase family member 10)
- PCSK1N (proprotein convertase subtilisin/kexin type 1 inhibitor)
- PDXK (pyridoxal kinase)
- PEDS1-UBE2V1 (PEDS1-UBE2V1 readthrough)
- PFAS (phosphoribosylformylglycinamidine synthase)
- PIDD1 (p53-induced death domain protein 1)
- PIP5K1C (phosphatidylinositol-4-phosphate 5-kinase type 1 gamma)
- PLEKHG4B (pleckstrin homology and RhoGEF domain containing G4B)
- POLR2L (RNA polymerase II, I and III subunit L)
- PPAN-P2RY11 (PPAN-P2RY11 readthrough)
- PPDPF (pancreatic progenitor cell differentiation and proliferation factor)
- PPM1F (protein phosphatase, Mg2+/Mn2+ dependent 1F)
- PRICKLE3 (prickle planar cell polarity protein 3)
- PSMB9 (proteasome 20S subunit beta 9)
- RARA (retinoic acid receptor alpha)
- RBM38 (RNA binding motif protein 38)
- REEP4 (receptor accessory protein 4)
- REPIN1 (replication initiator 1)
- RNF187 (ring finger protein 187)
- RNF207 (ring finger protein 207)
- RNPEPL1 (arginyl aminopeptidase like 1)
- RTL8C (retrotransposon Gag like 8C)
- SBK1 (SH3 domain binding kinase 1)
- SIX5 (SIX homeobox 5)
- SLC25A22 (solute carrier family 25 member 22)
- SLCO4A1 (solute carrier organic anion transporter family member 4A1)
- SOCS3 (suppressor of cytokine signaling 3)
- SWSAP1 (SWIM-type zinc finger 7 associated protein 1)
- TAPBP (TAP binding protein)
- TAX1BP3 (Tax1 binding protein 3)
- TH (tyrosine hydroxylase)
- THSD8 (thrombospondin type 1 domain containing 8)
- TICAM1 (TIR domain containing adaptor molecule 1)
- TMEM204 (transmembrane protein 204)
- TMEM54 (transmembrane protein 54)
- TOLLIP (toll interacting protein)
- TREX2 (three prime repair exonuclease 2)
- TRIM65 (tripartite motif containing 65)
- TRIOBP (TRIO and F-actin binding protein)
- TRMT2A (tRNA methyltransferase 2A)
- WDR90 (WD repeat domain 90)
- WFS1 (wolframin ER transmembrane glycoprotein)
- ZDHHC8 (zDHHC palmitoyltransferase 8)
- ZFP36 (ZFP36 zinc finger CCCH-type)
- ZNF205 (zinc finger protein 205)
- ZNF296 (zinc finger protein 296)

Down-regulated or lower (1349):
AAK1, AASDH, ABCA5, ABCB7, ABCD3, ABCE1, ABHD5, ABITRAM, ABL2, ABLIM1, ABRAXAS1, ABRAXAS2, ACSL4, ACTL6A, ADAM17, ADAM9, ADAMTS12, ADAMTS6, ADGRG6, ADGRL2, ADGRL3, ADIPOR2, ADNP, AFDN, AFF4,
AFG2A, AFTPH, AGAP1, AHCTF1, AHI1, AIDA, AIMP1, AK4, AKAP11, AKAP9, AKR1B10, AKT3, ALDH3A2, ALKBH8, ALMS1, AMER1, ANAPC1, ANKIB1, ANKRD1, ANKRD17, ANKRD18B, ANKRD26, ANKRD28, ANKRD40, ANKRD50,
ANLN, ANO6, ANP32B, ANTXR1, ANXA3, AP1G1, AP3B1, APIP, APOOL, AQR, AREG, ARFGEF1, ARHGAP11A, ARHGAP18, ARHGAP21, ARHGAP42, ARHGEF12, ARID2, ARID4A, ARID4B, ARIH1, ARL4A, ARMCX2, ARV1, ASCC3,
ASH1L, ASXL2, ATAD2, ATF6, ATG2B, ATP11C, ATP1B1, ATP2A2, ATP2B1, ATP2C1, ATP5PB, ATP6V1D, ATP8B1, ATRN, ATRX, ATXN1, AVL9, B3GALNT2, B4GALT1, B4GALT5, BACE1, BARX2, BAZ1A, BAZ1B, BAZ2B,
BBX, BCL11B, BCLAF1, BDP1, BICRAL, BIVM-ERCC5, BLTP1, BLTP3B, BOD1L1, BORA, BPTF, BRAF, BRCA1, BRD10, BRD7, BRIP1, BRWD3, BTBD10, BTBD7, BTN3A3, BUB1B, C18orf32, C1orf21, C1orf74, C22orf23,
C2CD5, CALD1, CALU, CAMSAP2, CAND1, CAPRIN1, CAPRIN2, CARMIL1, CASP8AP2, CAV1, CBL, CBX1, CBX5, CCAR1, CCDC14, CCDC18, CCDC43, CCDC59, CCDC66, CCDC68, CCDC88A, CCNB1IP1, CCNG1, CCNI, CCNK,
CCNT1, CCNYL1, CCSER2, CCT6A, CCT8, CD109, CD24, CD302, CD37, CD44, CDC16, CDC27, CDC40, CDC42BPA, CDC5L, CDH2, CDK12, CDK14, CDK19, CDK7, CDK8, CDKN1B, CDKN3, CDV3, CEBPZ,
CENPE, CENPF, CENPI, CEP128, CEP135, CEP162, CEP170, CEP192, CEP290, CEP295, CEP350, CEP55, CEP57, CEP63, CEP70, CEP76, CEP95, CERS6, CERT1, CFAP126, CFAP36, CFAP44, CFH, CHAMP1, CHD1,
CHD6, CHD7, CHD9, CHEK1, CHMP4B, CHST11, CHUK, CILK1, CKAP2, CKAP2L, CLCN3, CLEC1B, CLNS1A, CLOCK, CLPX, CLSPN, CMIP, CMSS1, CNOT2, CNOT6, CNOT7, CNTF, CNTLN, CNTNAP2, CNTRL,
COBLL1, COG6, COIL, COLEC11, COPB1, COPG2, COPS2, COPS4, COX18, CPLANE1, CPSF2, CPSF3, CRACD, CRYBG1, CSDE1, CSNK1G1, CSNK2A2, CSPP1, CSTF3, CTDSPL, CTNNAL1, CTNNB1, CTR9, CUL3, CWC22,
CWC27, CWF19L2, DAAM1, DAND5, DBT, DCAF13, DCTN6, DDAH1, DDHD2, DDI2, DDX1, DDX17, DDX18, DDX46, DDX50, DDX56, DDX6, DENND4A, DEPDC1B, DEPDC7, DHFR, DHX15, DHX29, DHX33, DHX36,
DHX40, DHX57, DHX9, DIAPH3, DIS3, DLG1, DLGAP5, DMTF1, DMXL2, DNA2, DNAJA1, DNAJC10, DNAJC13, DNAJC2, DNAJC21, DNAJC3, DNM1L, DOCK11, DOCK5, DOP1A, DPEP2, DPH5, DPP8, DPYD, DSC3,
DSCAM, DSE, DSG2, DYNC1I2, DYNLL2, DYRK1A, DZIP1, DZIP3, E2F3, E2F5, EFEMP1, EHBP1, EHF, EIF2A, EIF2AK2, EIF2S1, EIF2S2, EIF2S3, EIF3A, EIF3E, EIF3H, EIF3J, EIF3M, EIF4A2, EIF4B,
EIF4EBP2, EIF4G2, EIF4G3, EIF5, EIF5B, ELAPOR2, ELF2, ELK4, ELL2, ELOF1, ELOVL6, ELP2, EMC2, EML4, EMP1, EMSY, ENAH, ENC1, EP400, EPC1, EPC2, EPGN, EPHA4, EPRS1, EPS15,
ERAP1, ERAP2, ERC2, ERCC6L, ERLIN2, ERMP1, ERP27, ERRFI1, ESCO1, ESD, ESF1, ESRP1, ETF1, ETS1, ETV3, EXOC6, EXOSC9, FAIM, FAM111A, FAM111B, FAM120A, FAM133B, FAM13B, FAM149B1, FAM171B,
FAM20B, FAR2, FARSB, FBXO11, FBXW2, FBXW7, FCF1, FER, FERMT1, FERRY3, FEZ2, FGD6, FIGN, FILIP1L, FKBP14, FKTN, FLRT2, FLRT3, FMN1, FMNL2, FNBP1L, FNBP4, FNDC3A, FNTA, FOXC1,
FOXN3, FOXO1, FRG1, FRMD3, FRMD4A, FRMD5, FRRS1, FRYL, FUBP1, FUT8, FXR1, FYCO1, GABPB1, GABPB2, GALNT1, GALNT15, GAS2L3, GATAD1, GDF11, GDI2, GDPD1, GFM2, GGNBP2, GIN1, GJA1,
GJB6, GJD3, GLIPR1, GMPS, GNE, GNPTAB, GOLGA4, GOLGB1, GOLIM4, GOPC, GOSR1, GPAM, GPATCH2, GPBP1, GPSM2, GRSF1, GSK3B, GSTCD, GTF2F2, GTF3C3, GTF3C4, H2AZ2, HAUS2, HAUS6, HDAC2,
HEATR1, HECTD1, HERC4, HIPK1, HIPK2, HMGA2, HMGCR, HMGCS1, HMGXB4, HMMR, HNMT, HNRNPA1, HNRNPA2B1, HNRNPA3, HNRNPD, HNRNPDL, HNRNPH1, HNRNPH3, HNRNPR, HNRNPUL2, HSD17B4, HSDL1, HSDL2, HSP90AA1, HSP90B1,
HSPA14, HSPA4, HSPD1, HSPE1, HSPH1, IARS1, IARS2, ICE1, ICE2, IDH1, IFI16, IFI44, IFT81, IGF1R, IGF2BP3, IL13RA1, IL18, IL1RAP, IL7R, INPP4B, INSYN2B, INTS13, INTS8, IPO11, IPO5,
IPO7, IPO8, IQGAP2, IRAK4, IREB2, ITCH, ITGA2, ITGA6, ITGB1, ITPR2, ITPRID2, ITSN1, JADE3, JMJD1C, KAT6A, KATNAL1, KBTBD2, KCNJ15, KCNK2, KCTD1, KCTD3, KCTD9, KDM1B, KDM6A, KHDC4,
KIAA0232, KIAA0586, KIDINS220, KIF11, KIF14, KIF15, KIF18A, KIF1B, KIF20B, KIF21A, KIF23, KIF2A, KIF3A, KIF5B, KIFAP3, KIN, KLF12, KLHDC10, KMT2E, KNL1, KPNA4, KPNB1, KRCC1, KRR1, KTN1,
KYAT3, L2HGDH, L3MBTL3, LARP1B, LARP7, LARS1, LDAH, LGALS8, LIAS, LIMA1, LIN28B, LIN9, LLPH, LMNB1, LMO4, LMO7, LRBA, LRP6, LRPPRC, LRRC49, LRRCC1, LRRFIP1, LRRIQ1, LRRK1, LSM11,
LSM14B, LSM3, LTV1, LUC7L2, LUC7L3, LYPD6, LYRM2, LYSMD1, LZIC, MACC1, MAK16, MAML2, MAN1A2, MAN2A1, MAP2K4, MAP2K6, MAP3K20, MAP3K5, MAP7D3, MAPDA, MAPK6, MAPK8, MAPRE1, MARF1, MATR3,
MBD4, MBD5, MBNL3, MBOAT2, MBTD1, MCCC2, MCL1, MCM8, MECOM, MED12, MED13, MED13L, MED14, MEGF9, MEIS2, MELK, MEMO1, MEST, METAP1, METAP2, METTL8, METTL9, MEX3A, MEX3C, MFAP3L,
MFN1, MGA, MGAT5, MIB1, MIOS, MIS18BP1, MIX23, MLH3, MLLT10, MMADHC, MMS22L, MN1, MNAT1, MNS1, MORC4, MORF4L1, MOSMO, MPHOSPH10, MPHOSPH6, MPHOSPH8, MPHOSPH9, MPPED2, MPZ, MRE11, MRPL1,
MRPL3, MRPL30, MRPL35, MRPS33, MRTFB, MSANTD4, MSH2, MSI2, MSL1, MTERF1, MTHFD2, MTIF2, MTMR2, MTNAP1, MTPN, MTREX, MTRF1L, MTURN, MTUS1, MTX2, MYCBP, MYCBP2, MYNN, MYO1B, MYO5A,
MYSM1, NAA15, NAA20, NAA35, NAB1, NACA, NAF1, NAIP, NAP1L1, NAPEPLD, NAV3, NCAPG, NCBP1, NCK1, NCKAP1, NCOA4, NDC1, NDC80, NDUFAF2, NDUFS1, NECTIN3, NEDD4, NEK2, NEMF, NEMP2,
NEXN, NF1, NFIB, NFYA, NHS, NIFK, NIP7, NIPBL, NKAPD1, NKRF, NKTR, NLK, NOC3L, NOL11, NOL8, NOP58, NPEPPS, NPM1, NPR2, NR3C1, NREP, NRIP1, NSA2, NSD1, NSD3,
NSMCE2, NSRP1, NUCKS1, NUDCD1, NUDT12, NUDT15, NUDT21, NUFIP1, NUP107, NUP153, NUP155, NUP43, NUP54, NUS1, NUSAP1, OARD1, ODR4, OGA, OGT, OLA1, OPHN1, OR4F17, ORC5, OSBPL9, OTUD4,
OTUD7B, OTULINL, OXCT1, OXR1, OXSR1, PABIR2, PABPC1, PABPC4, PAFAH1B1, PAICS, PAIP1, PALLD, PALS1, PAN3, PANK3, PAPOLA, PARP8, PATL1, PAXBP1, PBRM1, PBX1, PCBP2, PCDH18, PCDHB11, PCF11,
PCM1, PCNX1, PDCD10, PDGFC, PDS5A, PEAK1, PEG10, PEX5L, PFN2, PGM2, PHF10, PHF14, PHF20, PHF20L1, PHF3, PIAS1, PICALM, PIGU, PIK3C3, PIK3CA, PIK3CB, PIK3R1, PIKFYVE, PIP4K2A, PJA2,
PKN2, PKP4, PLA2G4A, PLAA, PLCXD2, PLEKHA2, PLEKHA5, PLRG1, PLS3, PLXDC2, PMEPA1, PMPCB, PNISR, PNN, POLK, POLR2B, POLR3B, PON2, POT1, PPA1, PPFIBP1, PPHLN1, PPIG, PPIL4, PPIP5K2,
PPP1CC, PPP1R12A, PPP1R9A, PPP2CB, PPP2R2A, PPP2R3A, PPP2R5C, PPP3CA, PPP3CB, PPP3R1, PPP6C, PPP6R3, PPWD1, PREPL, PRIM1, PRIM2, PRKAB2, PRKAG2, PRKAR2A, PRKCA, PRP4K, PRPF38B, PRR11, PRRC2C, PRSS12,
PRTFDC1, PSIP1, PSMA1, PSMA2, PSMA3, PSMA4, PSMC6, PSMD14, PSMD5, PSMD6, PSME4, PTGES3, PTPN11, PTPN12, PTPN13, PTPN14, PTPN2, PTPRJ, PTPRK, PUM2, PWP1, PYROXD1, QRSL1, QSER1, QSOX2,
QTRT2, R3HDM1, R3HDM2, RAB12, RAB31, RAB33B, RAB3GAP1, RABGAP1L, RABGGTB, RAD21, RAD23B, RALGAPB, RANBP2, RANBP9, RAP1A, RAP1GDS1, RAP2C, RAPGEF2, RAPGEF5, RAPGEF6, RAPH1, RARS1, RASAL2, RASSF3, RAVER2,
RBBP6, RBBP8, RBFOX2, RBM12, RBM25, RBM26, RBM27, RBM33, RBMX, RC3H2, RCN1, RCOR1, RDX, RELCH, REPS1, RESF1, REV1, REV3L, RFX3, RFX7, RGPD1, RHOBTB3, RHOQ, RIC1, RIGI,
RIOK1, RMP64, RNF103-CHMP3, RNF115, RNF145, RNF152, RNF169, RNF214, RNMT, ROCK1, RORA, RPF1, RPF2, RPGRIP1L, RPL21, RPL22, RPL22L1, RPL30, RPL39, RPL5, RPL7, RPL9, RPS12, RPS13, RPS23,
RPS24, RPS3A, RPS6KC1, RRAGC, RRAS2, RRM1, RRP15, RSF1, RSL1D1, RSRC1, RSRC2, RTN4, RTTN, RUMY1, RWDD2B, RYBP, RYK, SAAL1, SACM1L, SAMD12, SAMD9, SAMD9L, SAR1A, SATB1, SAXO6,
SBDS, SBF2, SBNO1, SCAF11, SCAF8, SCEL, SCGB3A2, SCRN3, SDAD1, SEC11A, SEC24B, SEC62, SEC63, SECISBP2, SECISBP2L, SEMA3A, SENP1, SENP2, SENP6, SERBP1, SERINC5, SERPINA2, SERPINB5, SERPINB7, SET,
SETBP1, SETD2, SETX, SF3B1, SGO2, SH3BGRL, SH3GLB1, SHLD2, SHPRH, SHTN1, SIK2, SKI, SKIC3, SLC12A6, SLC19A1, SLC1A3, SLC25A15, SLC25A2, SLC25A30, SLC35B4, SLC38A1, SLC39A10, SLC7A2, SLC8A1, SLF1,
SLFN12, SLK, SLTM, SLU7, SLX4IP, SMAD2, SMARCA1, SMARCA5, SMARCAD1, SMC1B, SMC3, SMC4, SMC6, SMCHD1, SMIM13, SMNDC1, SMURF2, SNRPB2, SNRPF, SNX12, SNX13, SNX5, SON, SOS1, SP3,
SPAG9, SPATS2, SPG11, SRBD1, SREK1, SRFBP1, SRP72, SRPK1, SRPK2, SRSF1, SRSF6, SSB, SSBP1, SSH2, ST13, STAG2, STAM2, STIL, STK17A, STK39, STON2, STRBP, STRN, STRN3, STX12,
STX17, SUDS3, SUGT1, SUV39H2, SYF2, SYNCRIP, SYNGAP1, SYNJ2BP, TAB2, TAB3, TAF1, TAF13, TAF15, TAF1A, TAF1B, TAF1D, TAF4, TAOK1, TARDBP, TARS1, TASOR, TASOR2, TAX1BP1, TBC1D15, TBC1D8B,
TCF12, TDG, TEAD1, TET2, TET3, TFCP2, TFRC, THAP12, THBS1, THOC1, THOC2, THOC7, THSD7B, THUMPD1, THUMPD3, TIAL1, TIGD2, TIMP2, TIPARP, TIPIN, TIPRL, TJP1, TLK1, TLK2, TMCC1,
TMEM126A, TMEM192, TMEM237, TMEM245, TMEM71, TMF1, TMLHE, TMOD2, TMTC2, TNFSF10, TNIK, TNRC6A, TOMM20, TOMM70, TOP1, TOP2A, TOP2B, TOPBP1, TOPORS, TPP2, TPR, TPT1, TRA2B, TRAF6, TRAK2,
TRAPPC8, TRIM24, TRIM44, TRIP12, TRMT6, TRPM7, TSLIG3B, TSPAN6, TTC3, TTC39C, TTF1, TUG1, TUT4, TUT7, TXNRD1, TYW3, U2SURP, UACA, UBA2, UBASH3B, UBE2E1, UBE2E3, UBE2R2, UBP1, UBQLN1,
UBR1, UBR2, UBR3, UBR5, UBXN8, UGGT1, UGP2, UGT1A1, UHRF2, UNC5C, UPF2, UPF3B, UQCRB, URI1, USF3, USO1, USP13, USP15, USP21, USP24, USP25, USP32, USP34, USP47, USP48,
USP49, USP53, USP8, USP9Y, USPL1, UTP15, UTP20, UTP3, UTY, VEZT, VIRMA, VKORC1L1, VPS13B, VPS13C, VPS50, VWA8, WAC, WAPL, WBP4, WDFY3, WDHD1, WDR12, WDR26, WDR43, WDR44,
WDR75, WDR76, WIPF2, WNK1, WRN, WTAP, WWP1, XPO1, XPO4, XPOT, XRCC5, XRN2, YAP1, YBX1, YTHDC1, YTHDC2, YWHAB, YWHAE, YWHAG, YY1, ZBED6, ZBTB18, ZBTB26, ZBTB35, ZBTB44,
ZC3H13, ZC3H15, ZC3H8, ZCCHC7, ZCCHC9, ZCRB1, ZFAND1, ZFC3H1, ZFHX4, ZFP30, ZFP62, ZFP90, ZFP91, ZFYVE16, ZFYVE9, ZKSCAN8, ZMYM2, ZMYM4, ZNF112, ZNF12, ZNF121, ZNF146, ZNF17, ZNF175, ZNF180,
ZNF184, ZNF189, ZNF197, ZNF23, ZNF24, ZNF26, ZNF260, ZNF268, ZNF277, ZNF280D, ZNF283, ZNF286A, ZNF320, ZNF322, ZNF326, ZNF33A, ZNF33B, ZNF347, ZNF354A, ZNF37A, ZNF397, ZNF415, ZNF417, ZNF426, ZNF440,
ZNF441, ZNF462, ZNF480, ZNF507, ZNF510, ZNF514, ZNF518A, ZNF525, ZNF551, ZNF558, ZNF561, ZNF562, ZNF564, ZNF567, ZNF572, ZNF586, ZNF587, ZNF587B, ZNF595, ZNF605, ZNF608, ZNF616, ZNF623, ZNF627, ZNF638,
ZNF644, ZNF664, ZNF669, ZNF697, ZNF699, ZNF700, ZNF704, ZNF736, ZNF761, ZNF765, ZNF766, ZNF772, ZNF776, ZNF780A, ZNF813, ZNF827, ZNF83, ZNF841, ZNF845, ZNF883, ZNG1A, ZNG1E, ZSCAN29, ZZZ3
